# Anethole trithione_J82

Organism: Homo sapiens
Source: Harmonizome dataset Tahoe Therapeutics Tahoe 100M Perturbation Atlas
Set type: drug perturbation
Association: gene-drug perturbation associations by differential expression of gene following drug perturbation
Measurement: gene expression by RNA-seq

Anethole trithione perturbation in J82 cell line (Tahoe Therapeutics)

Increased expression (100):
MT2A, MYH9, ZSWIM6, ABL2, PABPC1, TLE4, EXT1, SLIT2, CALD1, INTS6, RAB7A, VCL, MSN, NEDD4L, PPP1R15A, ERBIN, MAP1B, HSP90AB1, PICALM, HLA-B, HSP90AA1, C6orf62, SAMD4A, LPP, MT1X,
CLIC4, POTEF, HIVEP2, ACTN1, RALY, DSCAM, APLP2, FNIP1, FNDC3B, ACTG1, KPNA4, ABTB2, FLNA, RPS6, UBAP2, SEPTIN9, PPP1R10, EPC2, P4HB, NABP1, NAV2, PPP6R3, ATXN1, SRRM2, GOLGB1,
PDLIM5, BCAR3, EIF4G2, GLS2, SH3RF1, GLIPR1, BRD2, NUCKS1, IQGAP1, ZNF644, CCNL1, CREBBP, PMM2, HERC4, PALM2AKAP2, PHLDB2, WNK1, MYO1E, JMJD1C, PCLO, PFN1, DCBLD2, CAPZB, ANKRD17, TIMP2,
SLC38A2, PMEPA1, HDAC9, ZNFX1, RND3, CSNK1A1, TOX4, TPM3, SQSTM1, ASPH, RAP1B, HUWE1, ASXL1, SMC1A, SLC20A2, HMGA1, ACTR3, ADIPOR2, IL6ST, TFPI, RSU1, KLF12, CAP1, TMSB10, TUFT1

Decreased expression (100):
FN1 IGFBP3 HSPA5 SLC12A8 ANXA2 NAMPT ABI3BP UGCG FTH1 SERPINE1 PPME1 PLCB4 NALF1 COL5A1 AHNAK B4GALT5 DLG1 TRIO TPD52 NPEPPS ADARB1 HSP90B1 BHLHE40 SLC25A36 SCD
F3 CAVIN1 ANKRD28 HIF1A PLOD2 AFAP1 CCBE1 GLIS3 PTMA LOX RLF SEMA5A SULF1 CSE1L HEG1 CANX LIMCH1 SOD2 ERO1A IFITM3 OSMR GNAS ZFR HLA-C SEPTIN7
ZMYM2 MARCKS ZNF841 WSB1 CEP170 MMP12 PGK1 LYPD6B ANKRD10 MARCHF6 FSTL1 SBF2 LDHA LMAN1 UBA6 PDE10A POSTN RBMS3 USP3 DDX17 RHOBTB3 SAMD12 KDM3A PTK2 FAM162A
HNRNPU MYH10 IGF2BP2 MPZL1 PHF20 WWC1 ZMYND8 WDR45B NSD3 ARFGEF2 GMPS OXR1 ZNF432 CXCL8 KPNB1 TEX10 DNAJC1 INSIG2 PHACTR1 DENND4C ITGA1 LAMP1 TNFAIP3 ZEB2 CRYBG3
